Screen: Cell-essential genes in KYSE-510
Species: Homo sapiens
Database: BioGRID ORCS
Cells: KYSE-510 (Cancer Cell Line)
Setup: Timecourse, 18 Doublings
Phenotype: cell proliferation
Library: CRISPRn targeted epigenetic regulator library (Wöhrle, 2019) (CRISPRn, knockout, Cas9)
Format: Pool, negative selection
Genes scored: 179
Analysis: Robust-rank aggregation (RRA)
Hit criterion: Score.1 (RRA score) < -0.5
Study: Ehrenhöfer-Wölfer K (2019), PMID 31406271

Hits (81):
- BRD4 (bromodomain containing 4): RRA score -6.4
- TAF1 (TATA-box binding protein associated factor 1): RRA score -6.03
- SETD1B (SET domain containing 1B, histone lysine methyltransferase): RRA score -5.59
- ELP3 (elongator acetyltransferase complex subunit 3): RRA score -5.21
- KAT2A (lysine acetyltransferase 2A): RRA score -5.08
- GTF3C4 (general transcription factor IIIC subunit 4): RRA score -4.9
- PRMT5 (protein arginine methyltransferase 5): RRA score -4.82
- TTF2 (transcription termination factor 2): RRA score -4.29
- KDM1A (lysine demethylase 1A): RRA score -4.05
- KDM8 (lysine demethylase 8 (putative)): RRA score -3.97
- POLR2A (RNA polymerase II subunit A): RRA score -3.88
- NSD1 (nuclear receptor binding SET domain protein 1): RRA score -3.82
- CHD4 (chromodomain helicase DNA binding protein 4): RRA score -3.57
- SRCAP (Snf2 related CREBBP activator protein): RRA score -3.4
- SMARCA4 (SWI/SNF related BAF chromatin remodeling complex subunit ATPase 4): RRA score -3.4
- KAT5 (lysine acetyltransferase 5): RRA score -3.32
- KAT8 (lysine acetyltransferase 8): RRA score -3.29
- KMT5C (lysine methyltransferase 5C): RRA score -3.21
- CDK9 (cyclin dependent kinase 9): RRA score -3.2
- EHMT1 (euchromatic histone lysine methyltransferase 1): RRA score -3.02
- EHMT2 (euchromatic histone lysine methyltransferase 2): RRA score -2.98
- HDAC3 (histone deacetylase 3): RRA score -2.97
- BRD2 (bromodomain containing 2): RRA score -2.9
- RPL9 (ribosomal protein L9): RRA score -2.85
- KMT2B (lysine methyltransferase 2B): RRA score -2.85
- INO80 (INO80 complex ATPase subunit): RRA score -2.83
- RPA3 (replication protein A3): RRA score -2.71
- BRD8 (bromodomain containing 8): RRA score -2.56
- KAT7 (lysine acetyltransferase 7): RRA score -2.5
- KMT5A (lysine methyltransferase 5A): RRA score -2.5
- SETDB1 (SET domain bifurcated histone lysine methyltransferase 1): RRA score -2.34
- CHD8 (chromodomain helicase DNA binding protein 8): RRA score -2.32
- CDK1 (cyclin dependent kinase 1): RRA score -2.29
- NSD2 (nuclear receptor binding SET domain protein 2): RRA score -2.29
- PRMT1 (protein arginine methyltransferase 1): RRA score -2.2
- EP400 (E1A binding protein p400): RRA score -2.19
- PRMT9 (protein arginine methyltransferase 9): RRA score -1.97
- KDM2A (lysine demethylase 2A): RRA score -1.97
- ASH1L (ASH1 like histone lysine methyltransferase): RRA score -1.93
- NAT10 (N-acetyltransferase 10): RRA score -1.89
- PCNA (proliferating cell nuclear antigen): RRA score -1.85
- KDM3B (lysine demethylase 3B): RRA score -1.81
- TRIM28 (tripartite motif containing 28): RRA score -1.7
- RPL23A (ribosomal protein L23a): RRA score -1.64
- SETD2 (SET domain containing 2, histone lysine methyltransferase): RRA score -1.6
- CHD2 (chromodomain helicase DNA binding protein 2): RRA score -1.6
- STUB1 (STIP1 homology and U-box containing protein 1): RRA score -1.58
- PRDM2 (PR/SET domain 2): RRA score -1.56
- SETD6 (SET domain containing 6, protein lysine methyltransferase): RRA score -1.48
- EZH2 (enhancer of zeste 2 polycomb repressive complex 2 subunit): RRA score -1.48
- SNAP47 (synaptosome associated protein 47): RRA score -1.46
- CARM1 (coactivator associated arginine methyltransferase 1): RRA score -1.41
- ATAD2 (ATPase family AAA domain containing 2): RRA score -1.4
- JMJD6 (jumonji domain containing 6, arginine demethylase and lysine hydroxylase): RRA score -1.27
- BRD9 (bromodomain containing 9): RRA score -1.26
- KDM2B (lysine demethylase 2B): RRA score -1.23
- HAT1 (histone acetyltransferase 1): RRA score -1.1
- BRPF1 (bromodomain and PHD finger containing 1): RRA score -1.08
- BAZ1B (bromodomain adjacent to zinc finger domain 1B): RRA score -1.02
- SMARCA2 (SWI/SNF related BAF chromatin remodeling complex subunit ATPase 2): RRA score -0.859
- BPTF (bromodomain PHD finger transcription factor): RRA score -0.827
- CHD1L (chromodomain helicase DNA binding protein 1 like): RRA score -0.768
- BRD1 (bromodomain containing 1): RRA score -0.764
- HDAC11 (histone deacetylase 11): RRA score -0.76
- SHPRH (SNF2 histone linker PHD RING helicase): RRA score -0.727
- KMT5B (lysine methyltransferase 5B): RRA score -0.723
- KDM6A (lysine demethylase 6A): RRA score -0.716
- JMJD7 (jumonji domain containing 7): RRA score -0.71
- HIF1AN (hypoxia inducible factor 1 subunit alpha inhibitor): RRA score -0.692
- NCOA1 (nuclear receptor coactivator 1): RRA score -0.663
- KAT6A (lysine acetyltransferase 6A): RRA score -0.645
- KDM5B (lysine demethylase 5B): RRA score -0.64
- SETD7 (SET domain containing 7, histone lysine methyltransferase): RRA score -0.615
- CHD1 (chromodomain helicase DNA binding protein 1): RRA score -0.612
- SIRT6 (sirtuin 6): RRA score -0.61
- KMT2D (lysine methyltransferase 2D): RRA score -0.569
- PBRM1 (polybromo 1): RRA score -0.569
- ATRX (ATRX chromatin remodeler): RRA score -0.562
- PRMT2 (protein arginine methyltransferase 2): RRA score -0.555
- ATAT1 (alpha tubulin acetyltransferase 1): RRA score -0.543
- NCOA2 (nuclear receptor coactivator 2): RRA score -0.524
